MCAM
Homo sapiens, Harmonizome dataset LINCS L1000 CMAP CRISPR Knockout Consensus Signatures

melanoma cell adhesion molecule.  (NCBI Entrez Gene Database, 4162)

Link: https://ncbi.nlm.nih.gov/gene/4162
Set type: gene perturbation
Association: gene-gene associations by differential expression of gene A following perturbation of gene B
Measurement: gene expression by L1000 assay

Increased expression (250):
ATP6V1D, H2AC6, CNN3, COL5A2, KDM6A, MICAL2, SLC16A1, DNMT3A, ADD3, TRIM22, PAK1, CHIC2, RGS4, KIFAP3, H2BC5, ATF3, S100A7, ACTA2, ANXA3, CLDND1, ISG15, SRGN, AREG, SMYD2, TSPAN7,
PI3, TMEM135, S100A8, KRT14, OAS1, CMAHP, OPN3, IFI6, DKK1, GNAI1, CYP4B1, ANXA1, SPTBN1, SIRT3, PRKCB, PAN2, XIC, MAT2A, NEK7, IFI27, CD48, CLNS1A, FSTL1, LRRC17, DUSP5,
LBH, SERPINH1, HCRT, MPO, GJA1, IFI44, CD200, SELL, NFATC3, NPEPL1, WDR7, CXCL13, GM2A, SRC, MX1, H2BC12, THY1, NLRP2, MNAT1, IFI44L, SLC19A2, CD52, PHLDA1, CETN2, STEAP1,
MYO1C, PIP5K1B, S100A12, YAP1, NRBF2, HSPH1, NEDD4, RANBP9, IFITM1, UPP1, VCAN, F2RL1, CCND2, SPRR3, REEP5, ITGA4, ITM2C, GGH, CWH43, MXI1, RIT1, FABP4, OGT, ALG8, TMEM230,
ACOT7, S100A9, ACTR10, FZD6, MSMO1, MAFB, SP100, JAG1, RAPGEF2, OAS2, SLPI, SAMD9, TPP1, YWHAH, FAM111A, UBE2L6, HOPX, WASHC4, LY96, DNTT, MIR22HG, B3GNT2, LGALS2, RTN3, ALOX5,
INHBA, CLCA2, IQGAP2, RCBTB1, IDH1, IFIT5, GZMA, BBOF1, EFEMP1, VEGFA, CSRP3, YPEL5, ALCAM, SPRR1B, MAL, PNMA1, EXTL2, TJP2, GSAP, RDH11, ENTPD1, ZNF586, TNFAIP3, CPA3, SLC6A14,
ACAT1, KDM3A, BST2, RASGRP1, BPGM, KRT13, ACAA2, CCN2, ITGAM, SEMA3C, UCHL1, TGM1, NCF2, RHCG, SPARC, ZBTB1, LAMP3, NMD3, XAF1, OAS3, GLUL, IL1RN, MARCHF7, IFRD1, HSPA6,
DNAJB9, G0S2, CRNN, CLIC4, INPP4A, CTSS, PPM1A, PLAGL2, ZNF185, RSF1, HCP5, LPAR6, CPOX, COX7B, SERINC5, B4GALT6, SLC4A1, AP1S2, KDM3B, SUCLA2, BMP4, MPP1, CDK14, CHMP5, TRIB2,
MARCKS, STAT1, UGCG, DNAJA2, LANCL2, ARL4A, CCNA2, CEACAM6, AAMDC, RARRES2, ATP6V1H, IRF9, RCOR3, GTF2B, BMAL2, SPRR1A, PTGER3, SERPINB3, LXN, CEP170, NHERF1, MZB1, ITGA6, NARS1, POSTN,
ARG1, ASAP1, GOLGA8A, SLC16A5, DLG1, FLT1, IFI16, CYTH1, DPYSL2, GABARAPL2, ATP7A, ALDH3A1, H1-2, COMMD10, RTP4, EIF2S3, RNF167, WAC, TMEM126B, BIN2, CD55, ME2, CLEC4A, DPYD, KRT1

Decreased expression (249):
MAP7, STXBP2, RPS4Y1, PCSK1, TXNIP, TIMM22, EEF1A2, CXCL14, GAPDH, PMP22, KRT19, INSM1, SLC39A8, CLU, CYBA, DLK1, LGALS4, TM9SF3, TGFBR3, APOD, SERPINA3, C3, CXCL5, SEL1L3, MEN1,
PERP, STAT3, RHOBTB3, PRKCSH, AMDHD2, CD40, PON3, TMEM176B, FST, FBP1, CNR1, SPINK4, GMDS, F3, ASRGL1, TLN1, COPS7A, RNASE1, KRT8, EPCAM, DSP, COL9A3, ASS1, TFF1, TLR4,
GPX3, ADGRG6, VNN1, SDC2, PLK1, DEFA5, PRUNE2, IGFBP2, RGS13, ADAMDEC1, MSLN, LPCAT1, SPINT2, SLC25A1, MBL2, NPTX2, CGA, ESR1, SNCA, SLC38A1, ZBTB38, COL9A2, MMP7, SMARCB1, MAOA,
TPSAB1, MGLL, CPS1, CYB5R2, TGFB1, MYBL2, TRPM4, FCGBP, EPHX1, HSD17B2, CCL2, CORO1B, UGT2B28, SERPINA5, GPC1, SAMSN1, IL17RB, GRHPR, PKN1, PLA2G2A, SORBS2, TCTN2, NUCB1, TMEM176A, CXCL12,
MYH11, CHGB, KDM5D, ZHX2, HAMP, CXCL6, SLC3A1, LIMCH1, CLCA1, KANK1, ACTN4, TLE5, L1CAM, LOC283683, OBSL1, CCND1, RFTN1, RAB26, GAL, SCARB1, TIMP1, GRIA2, BMP6, COLEC12, CALR,
IGFBP1, POR, ATP5F1D, TIMP4, PCSK1N, EEF2, DDX3Y, PRL, SLC75A1, AP1M2, KCNJ16, LGALS1, IRX5, WDR13, APOC2, FOXM1, AQP3, DGKZ, CHEK2, ADAMTS1, MMP3, CD37, HIGD2A, EMX2, TYMP,
KRT18, TRAF3IP2, TBC1D16, MOXD1, P4HB, TRABD, PNKP, C1R, SYNGR2, SCGB2A1, SERPINF1, MACROD1, OPHN1, LDOC1, ALDH1A1, KYNU, PEG3, RUBCNL, FBL, GAS1, PLPP2, RAB5C, HOXC10, HMGA1, GGTLC1,
EIF3L, PTGDS, CBS, GPM6A, PLD3, CFH, MAMLD1, CCL19, YWHAE, PAX6, SYNM, SPON2, KRT7, EXOC3, SCGN, CHN2, USP13, EHD2, FTH1, TPD52L1, GNA14, NECTIN2, UGT2B15, USP11, PLXND1,
INSR, CX3CR1, DES, KAZN, CD14, LEPR, COTL1, RPL14, TRIP13, DCAF15, C2, SLC43A3, SERPINA1, UBE2S, AKR7A3, BTF3P11, SHTN1, TNIP2, MAP3K5, SERPING1, MYL9, NDRG2, RTN2, VAMP2, SGCG,
MGAT4B, BHLHE41, DAB2, LSR, VLDLR, CD63, SERPINE2, ATP6V0A1, MAN1C1, U2AF1, BANF1, MAOB, GGA2, PTTG1, TRPM3, PDE8B, CP, NDRG1, COPE, CNOT3, PPP1R14B, G6PC3, AKR1A1, BRD2
